# Endogenous Ddx5 Coactivator Fra-1 GSE112962 1

Organism: Homo sapiens
Source: Enrichr library RNAseq Automatic GEO Signatures Human
Set type: genes differentially expressed between conditions of a GEO RNA-seq study

Up-regulated or higher (250):
ABLIM1, ABTB2, ADAMTS12, ADAMTS15, ADAMTS3, ADAMTS4, ADAR, ADGRE5, ADGRG6, ADRB1, AHR, ALPK2, ANKRD33B, APOL2, APOL6, ARL5B, ARRDC3, ATF3, ATOSB, BACH2, BCL2L11, BHLHE40, BMP4, BST2, BTG2,
C1GALT1, C1S, CAMK1D, CCL5, CCN3, CCPG1, CD38, CDKN2B, CDON, CEMIP, CEMIP2, CFH, CLCA2, CMPK2, CNKSR3, CNTNAP3, COL1A2, COL24A1, COL3A1, COL7A1, COXFA4L3, CRIM1, CRISPLD1, CRISPLD2, CSF1,
CSMD3, CSRNP1, CXCL10, CXCL11, CXCL9, CYP7B1, DAG1, DCLK1, DDX60, DDX60L, DEPP1, DHX58, DMD, DTX3L, DUSP16, EDNRB, EGR1, EGR2, EIF2AK2, EPHA4, EPSTI1, ERAP1, FN1, FOXE1, FSTL1,
FZD4, GABRE, GBP3, GBP4, GBP5, GFRA1, GLI3, GLIS3, GNAO1, GPR37, GUCY1A1, GUCY1B1, H1-0, HAS2, HEG1, HERC5, HERC6, HLA-B, HPSE, ID4, IFI27, IFI30, IFI44, IFI44L, IFIH1,
IFIT1, IFIT2, IFIT3, IFIT5, IFITM1, IFNGR1, IGFBP4, IGFBP7, IL15, IL1RAP, IL32, IRF1, IRF9, ITGA4, ITGB5, JAG1, JAK2, JPH2, KCNB1, KCNIP1, KCTD12, KIRREL1, KLF4, KRT18, KRT8,
L1CAM, LACTB, LPAR6, LRRN1, MB21D2, MCAM, MGP, MX1, MXRA5, NCOA7, NDNF, NECAB1, NEDD9, NFE2L3, NLRC5, NOCT, NPR2, NPR3, NQO1, NTN4, NUAK1, NUAK2, OAS1, OAS2, OAS3,
OASL, OLFML2A, PALLD, PAPPA, PARP12, PARP14, PARP9, PBX1, PCDH9, PDE4B, PDGFB, PDLIM1, PDP1, PHACTR4, PHLDB2, PLA2G4C, PLEKHA6, PLPP3, PLSCR1, PLSCR4, POSTN, PTGES, PTPRE, PTPRJ, RASSF5,
RBMXL1, RDH10, RFLNA, RHOBTB2, RIGI, RIMS2, RNF19B, RNF213, RSAD2, SAMD9, SAMD9L, SAMHD1, SBSPON, SCG2, SELE, SERPINI1, SIM1, SIPA1L2, SIX1, SLC15A3, SLC16A9, SLC1A3, SLC39A8, SLFN12, SMAD6,
SP100, SP110, SPRY1, SPRY2, ST8SIA4, STAT1, STAT2, STING1, SULF1, SYNM, TAP1, TBX15, TDRD7, TGFB2, TGFBI, TGFBR3, TGM2, THBS1, THBS2, TIMP3, TMEM178B, TMTC1, TNF, TNFAIP2, TNFAIP6,
TNFRSF1B, TNFRSF21, TNFSF10, TNFSF15, TNFSF18, TRAFD1, TRANK1, TRIB2, TRIM14, TRIM22, TSPYL2, TTC28, UBE2L6, USP18, VCAM1, VCAN, VDR, VSIR, WNT2B, XAF1, XXYLT1, ZC3HAV1, ZCCHC2, ZNF704, ZNFX1

Down-regulated or lower (250):
S1PR1, URM1, IGFN1, SYNC, ARPC5, TMCC3, KCTD11, CYB5R2, MPC1, SGPL1, PHEX, SNHG32, HAS3, PCGF3, PLEKHA2, CORO1C, VMA22, AOX1, KCNK2, LTF, DFFA, UBE2E3, EVI2A, LDOC1, ARL2BP,
SH3RF2, HTRA1, ZNF275, CARM1, SMAGP, CEP89, CCNK, ALDH1A3, SDC4, INPP5F, STIM1, CACNG4, ANAPC13, VEGFA, BRD8, EFNA1, RAP1GAP2, HOPX, TMEM184B, DCTN3, LAMA4, PNLIPRP3, ANXA10, EFR3B, MOK,
MANBAL, TUSC2, NID2, MATN2, LHFPL6, C6orf89, NDP, FAM162A, CDC45, ATF4, FGFBP1, NEK2, ADTRP, WASF3, CNRIP1, ATOX1, S100A2, CLTA, EOMES, USP36, FZD8, CCNB1IP1, TMEM267, KCNK3, SPOCD1,
IL13RA2, CAPN2, BMAL2, CNIH1, ATG7, NSMAF, TPM4, COQ9, TOMM40, SH2D5, CCDC190, ENPP2, GTPBP3, UCP2, GEM, RBM24, SF3A1, MMP1, BIVM, DAGLB, MRPL49, STARD7, TOMM34, TPM2, STT3B,
PHLDA3, TCF7, GLOD4, SRXN1, MTSS1, NPTX1, PPP1R11, CALD1, SLC39A9, PTPRZ1, HMOX1, CNTROB, GPX8, ANGPTL4, SRF, UQCRC2, PNP, MARVELD1, FERMT1, TAOK3, CLN8, PAFAH1B2, BICD2, INSYN2A, MMP14,
KLHL21, TXNDC17, STC2, SPC24, SNX30, TXNDC12, TMEM158, ITGB1, SLC6A6, BRD3OS, ATP6V1G1, CHCHD3, MTHFD2L, FHL2, ARL6IP1, DLGAP5, GALC, PYGL, POLR1G, PCDHGB7, RFX8, EIF4EBP2, SHMT1, IL1B, EBP,
MED10, MRPS14, SHROOM2, AKR1C1, CSTB, PITX2, ARPC4, DUSP7, DPF3, MYH9, EXOSC6, PKIA, ST6GALNAC4, ZCCHC4, RP5-850E9.3, MYH15, ACTB, SCHIP1, CRKL, MRPL16, PFN2, MRPS10, CNN2, DOP1B, PBK,
WASF1, PEX19, LIF, NTSR1, ITGB1BP1, TMC7, TPBG, TAGLN, GAS1, CHRDL1, SERF2, AMMECR1, RBFOX2, RP11-466G12.2, SFT2D2, SLC39A6, SF3A3, SEC14L2, FRAT2, ERCC2, FOSL1, TRAK2, VPS26C, DKK1, FUT8,
PLD6, PSPH, AXL, TAF11, USP43, DTD2, RGS4, DARS2, PMM2, CFDP1, CTSL, DESI2, WDR1, CDKN2C, TMEM87A, GNG4, FBLIM1, NOLC1, MTRR, CHCHD4, ITPRIP, ANPEP, CPM, CCBE1, TWF1,
FGF1, HK1, SEMA7A, MRFAP1, ORC6, PPIF, STEAP3, SLC25A20, ELF4, AP1S2, ISCA1, COL17A1, UBE2F, MAST4, KDM1B, FDPS, BAALC, PPP1R13L, CLMP, CCDC85B, SERTAD2, CAP2, GOT1, AMPD3, ACTA2

Study: GSE112962
